Organism: Homo sapiens
Source: Enrichr library LINCS L1000 Chem Pert
Set type: genes differentially expressed after treatment with a drug or compound
Resource: https://clue.io/

Up-regulated or higher (98):
- CCL25 (C-C motif chemokine ligand 25)
- COL8A2 (collagen type VIII alpha 2 chain)
- FBXL12 (F-box and leucine rich repeat protein 12)
- CGREF1 (cell growth regulator with EF-hand domain 1)
- CACNG5 (calcium voltage-gated channel auxiliary subunit gamma 5)
- MVB12B (multivesicular body subunit 12B)
- APOBEC3A (apolipoprotein B mRNA editing enzyme catalytic subunit 3A)
- CA4 (carbonic anhydrase 4)
- ARID5A (AT-rich interaction domain 5A)
- KERA (keratocan)
- MAIP1 (matrix AAA peptidase interacting protein 1)
- ACTG1 (actin gamma 1)
- ZRSR2 (zinc finger CCCH-type, RNA binding motif and serine/arginine rich 2)
- GLP2R (glucagon like peptide 2 receptor)
- ZXDB (zinc finger X-linked duplicated B)
- ALDOB (aldolase, fructose-bisphosphate B)
- ERAP1 (endoplasmic reticulum aminopeptidase 1)
- ZXDC (ZXD family zinc finger C)
- EPOR (erythropoietin receptor)
- EPN2 (epsin 2)
- CBLL1 (Cbl proto-oncogene like 1)
- CTBP2 (C-terminal binding protein 2)
- ABCA4 (ATP binding cassette subfamily A member 4)
- HTR3A (5-hydroxytryptamine receptor 3A)
- FOXRED2 (FAD dependent oxidoreductase domain containing 2)
- HDGFL3 (HDGF like 3)
- TCERG1 (transcription elongation regulator 1)
- BEND5 (BEN domain containing 5)
- POLR3F (RNA polymerase III subunit F)
- DYNC2LI1 (dynein cytoplasmic 2 light intermediate chain 1)
- DDX31 (DEAD-box helicase 31)
- ZNHIT1 (zinc finger HIT-type containing 1)
- ZNF93 (zinc finger protein 93)
- BUB1 (BUB1 mitotic checkpoint serine/threonine kinase)
- SLC38A6 (solute carrier family 38 member 6)
- ATP1A1 (ATPase Na+/K+ transporting subunit alpha 1)
- ZNRF4 (zinc and ring finger 4)
- CLCNKB (chloride voltage-gated channel Kb)
- ASRGL1 (asparaginase and isoaspartyl peptidase 1)
- ZP2 (zona pellucida glycoprotein 2)
- GPR22 (G protein-coupled receptor 22)
- CNOT8 (CCR4-NOT transcription complex subunit 8)
- HEMK1 (HemK methyltransferase 1, mitochondrial release factors N(5)-glutamine)
- BCR (BCR activator of RhoGEF and GTPase)
- C2CD5 (C2 calcium dependent domain containing 5)
- ARHGAP35 (Rho GTPase activating protein 35)
- ANXA11 (annexin A11)
- GALK1 (galactokinase 1)
- SERPINB3 (serpin family B member 3)
- AMDHD2 (amidohydrolase domain containing 2)
- CROCC (ciliary rootlet coiled-coil, rootletin)
- CDH3 (cadherin 3)
- PPARG (peroxisome proliferator activated receptor gamma)
- BCKDK (branched chain keto acid dehydrogenase kinase)
- APEH (acylaminoacyl-peptide hydrolase)
- NPC1 (NPC intracellular cholesterol transporter 1)
- ABI2 (abl interactor 2)
- DCAF10 (DDB1 and CUL4 associated factor 10)
- GP2 (glycoprotein 2)
- GTSE1 (G2 and S-phase expressed 1)
- ADCY2 (adenylate cyclase 2)
- ZNF839 (zinc finger protein 839)
- PHKB (phosphorylase kinase regulatory subunit beta)
- ATP6V0C (ATPase H+ transporting V0 subunit c)
- CHRNA9 (cholinergic receptor nicotinic alpha 9 subunit)
- CACNG4 (calcium voltage-gated channel auxiliary subunit gamma 4)
- ITGA4 (integrin subunit alpha 4)
- ZWINT (ZW10 interacting kinetochore protein)
- ATP6V1D (ATPase H+ transporting V1 subunit D)
- MNAT1 (MNAT1 component of CDK activating kinase)
- ZPBP (zona pellucida binding protein)
- ATG12 (autophagy related 12)
- ADRA2B (adrenoceptor alpha 2B)
- GAPVD1 (GTPase activating protein and VPS9 domains 1)
- EZH2 (enhancer of zeste 2 polycomb repressive complex 2 subunit)
- C5 (complement C5)
- HSD17B11 (hydroxysteroid 17-beta dehydrogenase 11)
- ASMT (acetylserotonin O-methyltransferase)
- EMC7 (ER membrane protein complex subunit 7)
- WIPI1 (WD repeat domain, phosphoinositide interacting 1)
- CEP76 (centrosomal protein 76)
- SLC5A6 (solute carrier family 5 member 6)
- TRIM13 (tripartite motif containing 13)
- POP5 (POP5 ribonuclease P/MRP subunit)
- JUN (Jun proto-oncogene, AP-1 transcription factor subunit)
- ARTN (artemin)
- HDAC6 (histone deacetylase 6)
- GPD2 (glycerol-3-phosphate dehydrogenase 2)
- ZNF84 (zinc finger protein 84)
- NEU2 (neuraminidase 2)
- PRKAG2 (protein kinase AMP-activated non-catalytic subunit gamma 2)
- GRM5 (glutamate metabotropic receptor 5)
- TATDN2 (TatD DNase domain containing 2)
- NOS3 (nitric oxide synthase 3)
- ANP32A (acidic nuclear phosphoprotein 32 family member A)
- SNCA (synuclein alpha)
- RFX1 (regulatory factor X1)
- UBE2C (ubiquitin conjugating enzyme E2 C)

Down-regulated or lower (47):
- ABCG1 (ATP binding cassette subfamily G member 1)
- ALDH9A1 (aldehyde dehydrogenase 9 family member A1)
- ALDOA (aldolase, fructose-bisphosphate A)
- ANAPC5 (anaphase promoting complex subunit 5)
- APMAP (adipocyte plasma membrane associated protein)
- B3GALT1 (beta-1,3-galactosyltransferase 1)
- BLTP1 (bridge-like lipid transfer protein family member 1)
- CACNA1I (calcium voltage-gated channel subunit alpha1 I)
- CCL22 (C-C motif chemokine ligand 22)
- CDC14B (cell division cycle 14B)
- CDKN1C (cyclin dependent kinase inhibitor 1C)
- CENPC (centromere protein C)
- CLEC1B (C-type lectin domain family 1 member B)
- COPZ1 (coat protein complex I subunit zeta 1)
- CPM (carboxypeptidase M)
- CST5 (cystatin D)
- CTNNA1 (catenin alpha 1)
- DDO (D-aspartate oxidase)
- DHX34 (DExH-box helicase 34)
- DNAH6 (dynein axonemal heavy chain 6)
- DNPH1 (2'-deoxynucleoside 5'-phosphate N-hydrolase 1)
- DPF2 (double PHD fingers 2)
- DPY19L2P2 (DPY19L2 pseudogene 2)
- EGFR (epidermal growth factor receptor)
- EML3 (EMAP like 3)
- ENPP1 (ectonucleotide pyrophosphatase/phosphodiesterase 1)
- GNA12 (G protein subunit alpha 12)
- GRM1 (glutamate metabotropic receptor 1)
- GTF2E2 (general transcription factor IIE subunit 2)
- HADHA (hydroxyacyl-CoA dehydrogenase trifunctional multienzyme complex subunit alpha)
- HLA-DRA (major histocompatibility complex, class II, DR alpha)
- HROB (homologous recombination factor with OB-fold)
- HSPH1 (heat shock protein family H (Hsp110) member 1)
- HUS1 (HUS1 checkpoint clamp component)
- IFT74 (intraflagellar transport 74)
- IVD (isovaleryl-CoA dehydrogenase)
- KNOP1 (lysine rich nucleolar protein 1)
- LINC01565 (long independently transcribed non-coding RNA 1565)
- MBD3 (methyl-CpG binding domain protein 3)
- MELK (maternal embryonic leucine zipper kinase)
- NPR2 (natriuretic peptide receptor 2)
- RPN1 (ribophorin I)
- SMYD3 (SET and MYND domain containing 3)
- SUB1 (SUB1 regulator of transcription)
- TMEM109 (transmembrane protein 109)
- TMEM230 (transmembrane protein 230)
- ZNF586 (zinc finger protein 586)

Gene set: CPC006 A549 6H-sid 26681509-88.8
